allergic contact dermatitis DOID-3042 human GSE6281 sample 928
Homo sapiens, Enrichr library Disease Perturbations from GEO

Study: GSE6281
Set type: genes differentially expressed in disease samples or models against controls
Resource: http://www.ncbi.nlm.nih.gov/geo/

Up-regulated or higher (279):
FAM107A, LAMP3, TASL, RHOH, ALOX5AP, IL18RAP, ERP27, TCHH, ARHGAP15, RPS16P5, MT1H, NOP2, GPR183, HCK, NOP56, JUNB, COL6A6, SOCS3, PLAC8, CISH, NME1, PSMB9, IL27RA, BIN2, WARS1,
UBD, EMD, RAN, COTL1, CD1B, XCL2, SOD2, NAPSB, ALDH3A1, CHI3L1, GZMB, TMC8, IPCEF1, CD3G, CCR7, MT1X, CH25H, LCE3D, MT1M, S100A7, FCMR, NLRC5, TRABD2A, STAT1, CCL13,
ISG20, THEMIS2, NLRC3, CORO1A, ICAM1, PLA2G2A, TRAT1, TTTY14, PRKCQ, ALOX15, RIPOR2, LOC100507286, LOC100506941, CHI3L2, RAC2, IL7R, LGALS2, ACAP1, LAP3, KRT27, TNFRSF12A, CD52, CD1A, KRT71, FYB1,
IL2RG, SELE, C16orf54, CD69, GFUS, SLC2A6, SELP, APOL2, CCL18, UBE2L6, GMFG, STEAP1, NNMT, IFI35, TIMP1, BATF3, S100A8, PARP9, GNLY, ISG15, TMEM151A, FKBP2, ARL4C, CLSTN3, PSME2,
ZAP70, RASAL3, CLEC10A, SLC20A1, SPRR2B, PNP, TOMM40, MT1E, ICAM3, HCST, RELB, CCL2, HP, SDF2L1, TRAC, CYP11B2, CD83, VASP, SERPINB3, HLA-DRB4, CXCL10, TAP1, FCN1, UQCC3, S100A9,
KRT6A, TYMP, MMP12, PANX1, LOC100505497, P2RY8, RASGRP1, PMEL, CYBC1, LINC00260, CMPK2, TRUB2, MT1HL1, CST7, SPOCK2, CCL21, HCLS1, PTPRCAP, TRAJ17, ARPC1B, RASSF5, SELPLG, ANGPTL4, FERMT3, LCK,
IL32, TUBB6, KLRB1, TBC1D10C, ARHGAP45, IL6, AKR1B10, IGSF6, LCP1, GZMM, PRPS1, LILRA4, EFHD2, TNC, MIR4435-2HG, ITGB7, SLC7A5, IGFLR1, SLAMF8, MFSD12, VCAM1, LTB, CCL17, PPAN, CD2,
THY1, TXN, RUNX3, PI3, MIR155HG, NICOL1, CD1C, BAX, S100A3, C1orf162, CCR6, EPSTI1, CYTIP, CCZ1B, GPR65, MT2A, ITGB2, VMP1, RSPH10B2, CCL22, CCR1, SKAP1, LOC654342, SERPINB4, SCO2,
SELL, IL10RA, KRT16, BIRC3, KRT85, MT1F, TNFRSF10C, PLAU, CYFIP2, PRR9, SMG1P5, SPRR2G, PSMB10, SAMSN1, COPG1, NRROS, TNFSF8, SLAMF1, RUNX1-IT1, SLC2A3, SRA1, CLEC4A, ALKAL2, CDH3, ASGR2,
PRPF19, STAT4, LTF, REL, FUOM, BOLA2, LOC100505584, RGS1, PMS2P9, ARHGAP9, HMGA1P4, SUCNR1, IRF8, IRF1, CCL26, STEAP4, TNFRSF6B, PARP12, LOC100287628, MMP9, CD8A, UAP1, RTP4, LOC100508591, CD5,
NCKAP1L, PIK3CD, ADGRE5, RPS6KA1, CCL19, JAML, PDIA4, ITK, MAL, TRBC1, CD1D, ADM5, SRGN, SLA, KRT25, S100A2, LINC01215, ACSL5, MYO1G, CXCR4, CD48, SECTM1, KRT6C, ALYREF, CD3D,
GPR171, SASH3, IFI30, EME1

Down-regulated or lower (321):
AADACL2, ABCA11P, ABCA12, ABCA6, ABCA9, ACVR1, ADAM1A, ADGRF4, ADH1B, AGT, AGTR1, ALDH1A1, AMY1A, AMY2B, ANGPTL1, ANKRD20A2P, ANKRD29, ANKRD46, ANKRD6, APOD, APPL2, AQP9, ARHGAP12, ARHGAP42, ARMCX1,
ARMCX2, ARRDC3, ASAP2, ASIP, ASPA, ATG4C, ATP10D, ATP8B4, BCHE, BCLAF3, BTC, C1QTNF7, C3orf52, C5orf46, CAVIN2, CBLN3, CCDC146, CCN4, CD24, CD302, CD34, CDO1, CETN3, CHMP4C, CHP2,
CHPT1, CHRDL1, CHST7, CLDN8, CMTR2, CNTN3, COL21A1, COLEC12, CORIN, CORO2B, CP, CRCT1, CRISP3, CRISPLD1, CRNKL1, CTHRC1, CTSK, CYBRD1, CYP39A1, DCPH1, DEMA1, DEPDC7, DIRAS3, DKK1, DKK2,
DNAJB4, DNM3OS, DPY19L2, DPY19L3, DSC1, E2F8, ECM2, ECRG4, EFCAB7, EFHD1, EGR3, ELMOD1, EMX2, EN1, EREG, EXTL2, FAM174A, FAM221A, FANCL, FAP, FAT4, FBXL4, FBXO8, FGF7P3, FIBIN,
FKBP7, FKTN, FLG, FLG2, FLRT3, FNBP1L, FOXD1, FPGT, FSTL1, FXYD6, GAN, GDF10, GEM, GIPC2, GLRB, GLT8D2, GMCL1, GNAI1, GORAB, GPAM, GPNMB, GPR34, GPRASP1, GRAMD1C, GRHL3,
GSTT1, GULP1, GXYLT2, H2AC6, HACE1, HBA1, HBB, HBD, HCG11, HEATR5A, HHATL, HLA-DRB3, HMCN1, HOXC10, HSD17B11, HSPA1B, HSPA4L, IDO1, IGF1, IL37, INTU, IRS1, IRX5, KCNK2, KCTD3,
KLHL13, KRT77, LEPR, LINC01002, LINC01003, LNPK, LOC100130476, LOC100286909, LOC100287497, LOC100506748, LOC100506948, LOC100506966, LOC100507263, LOC100507455, LOC100507486, LOC100507773, LOC100509635, LOC389834, LOC653602, LOC729680, LRIF1, LRIG3, LRRC2, LRRK2, LRRN1,
LUM, LVRN, LYSMD3, LYVE1, MAFIP, MAMDC2, MAN1A1, MAP1LC3C, MAP4K3, MARCO, MBIP, MCOLN3, MEIS2, MFAP5, MGP, MICU3, MINPP1, MIR214, MMRN1, MORC3, MOSPD2, MSANTD2, MUC15, NAP1L3, NIPSNAP3A,
NNT-AS1, NPY1R, NTN4, OGN, OMD, OSR1, OXR1, PANK1, PCDHB10, PCDHB14, PCDHB16, PELI2, PEX6, PGRMC2, PIK3C2G, PIP4P2, PKD2, PLGLA, PLGLB1, PLP1, PLS1, PLSCR4, PLXDC2, PNLIPRP3, POC1B,
POGLUT2, PPBP, PPIL4, PPIP5K2, PRELP, PRG4, PRIMA1, PRKG2, PRRG1, PRSS12, PRTFDC1, PTGFR, PTPN21, PTPRZ1, RAB23, RAB33B, RAPGEF4, RB1CC1, RBM4B, RERGL, RGS13, RGS22, RLIG1, RNASE4, RNF128,
RNF39, RUNDC3B, RYR3, SENP7, SERINC1, SERPINA12, SERPINB2, SERPINB7, SERPINI1, SERTM1, SESTD1, SFRP2, SGCG, SH3BGRL2, SHISA2, SHPRH, SIRT1, SLC14A1, SLC19A2, SLC29A1, SLC38A6, SLC39A10, SLITRK4, SLITRK6, SNX16,
SPAG1, SPIN4, SPON2, SPRY2, STAM, STMN2, SUSD5, TAPT1-AS1, TBC1D8B, TCEAL7, TCEAL8, TCIM, TEDAR, TEKT4P2, TFPI, THAP1, THAP10, TLR5, TM4SF18, TMEM100, TMEM170B, TMEM255A, TMEM64, TOGARAM1, TPRG1,
TRIM6, TRPC1, TSPYL4, UPK1A, UST, VIPR1, VIT, WEE1, WNT16, XG, ZBED8, ZBTB41, ZFPM2, ZNF177, ZNF260, ZNF415, ZNF521, ZNF658, ZNF711, ZNF750, ZNG1F
